# Pravastatin (sodium)_C-33 A

Organism: Homo sapiens
Source: Harmonizome dataset Tahoe Therapeutics Tahoe 100M Perturbation Atlas
Set type: drug perturbation
Association: gene-drug perturbation associations by differential expression of gene following drug perturbation
Measurement: gene expression by RNA-seq

Pravastatin (sodium) perturbation in C-33 A cell line (Tahoe Therapeutics)

Increased expression (100):
SCD, GBE1, HSP90AB1, ERO1A, NEBL, HSP90B1, NGLY1, RPS8, ATP11A, HSPA5, ZFP36L1, RAP1B, HNRNPR, RPL18, HILPDA, GNPDA1, GJA1, FAT1, VMP1, ITGB1, SLC2A3, EIF3A, EFNA5, EGLN1, CACNB4,
PGK1, RPL37A, EIF3E, SERBP1, MGAT5, BNIP3L, MXI1, ARFGEF3, SLF1, EMP1, TXNRD1, B2M, RBPJ, RACK1, CANX, ZNF292, DST, BZW1, PRKDC, UBR5, HSPD1, EPN2, RPS4X, AKT3, LDHA,
DDX17, LRRC1, ANP32B, CSDE1, SMYD3, ALDH7A1, RPL26, RPL32, SYNCRIP, GPR137B, RAD21, TRIO, ZNF608, IGF2BP1, TMEM41B, EIF4G1, LRRC58, PDK3, VIM, PDE4D, RPL35, TMEM123, NUP58, FMNL2, PIAS2,
KCNH7, HNRNPH1, GARS1, ATRN, PTPN11, SREK1, RPS6, NARS1, TAF1D, YBX1, PDGFA, RBM25, YEATS2, LOC112694756, TMSB10, SLC4A7, TTC3, HSPA9, PPFIA1, GALNT1, RLF, ETNK1, ZNF33A, TRPC1, NPR2

Decreased expression (100):
- SEMA3D (semaphorin 3D)
- STAT1 (signal transducer and activator of transcription 1)
- RAD51B (RAD51 paralog B)
- COL5A2 (collagen type V alpha 2 chain)
- EIF4G3 (eukaryotic translation initiation factor 4 gamma 3)
- NFIA (nuclear factor I A)
- RIGI (RNA sensor RIG-I)
- CTNNA2 (catenin alpha 2)
- PTK2 (protein tyrosine kinase 2)
- IMMP2L (inner mitochondrial membrane peptidase subunit 2)
- JMJD1C (jumonji domain containing 1C)
- SOX5 (SRY-box transcription factor 5)
- RPS2 (ribosomal protein S2)
- ACTG1 (actin gamma 1)
- ERBB4 (erb-b2 receptor tyrosine kinase 4)
- GAPDH (glyceraldehyde-3-phosphate dehydrogenase)
- WSB1 (WD repeat and SOCS box containing 1)
- NCOR1 (nuclear receptor corepressor 1)
- TOX (thymocyte selection associated high mobility group box)
- NALF1 (NALCN channel auxiliary factor 1)
- USP34 (ubiquitin specific peptidase 34)
- SLIT2 (slit guidance ligand 2)
- PHLPP1 (PH domain and leucine rich repeat protein phosphatase 1)
- CADM2 (cell adhesion molecule 2)
- RBM39 (RNA binding motif protein 39)
- CENPF (centromere protein F)
- INTS6 (integrator complex subunit 6)
- GLG1 (golgi glycoprotein 1)
- WAC (WW domain containing adaptor with coiled-coil)
- VCL (vinculin)
- BMPR2 (bone morphogenetic protein receptor type 2)
- BNC2 (basonuclin zinc finger protein 2)
- ATP9A (ATPase phospholipid transporting 9A)
- TCF12 (transcription factor 12)
- ARIH1 (ariadne RBR E3 ubiquitin protein ligase 1)
- RPL38 (ribosomal protein L38)
- RCC1 (regulator of chromosome condensation 1)
- REV3L (REV3 like, DNA directed polymerase zeta catalytic subunit)
- POLR2A (RNA polymerase II subunit A)
- ATP1B3 (ATPase Na+/K+ transporting subunit beta 3)
- FHIT (fragile histidine triad diadenosine triphosphatase)
- EGR1 (early growth response 1)
- FTL (ferritin light chain)
- MCL1 (MCL1 apoptosis regulator, BCL2 family member)
- PTPRG (protein tyrosine phosphatase receptor type G)
- SNX14 (sorting nexin 14)
- TPT1 (tumor protein, translationally-controlled 1)
- MIPOL1 (mirror-image polydactyly 1)
- FAM193A (family with sequence similarity 193 member A)
- PTMA (prothymosin alpha)
- ARID4B (AT-rich interaction domain 4B)
- STAU1 (staufen double-stranded RNA binding protein 1)
- FUS (FUS DNA/RNA binding protein)
- RPS15 (ribosomal protein S15)
- PABPC1 (poly(A) binding protein cytoplasmic 1)
- RPS21 (ribosomal protein S21)
- ARL15 (ARF like GTPase 15)
- ANKHD1 (ankyrin repeat and KH domain containing 1)
- BRD2 (bromodomain containing 2)
- UBAP2 (ubiquitin associated protein 2)
- BACH2 (BACH transcriptional regulator 2)
- MKI67 (marker of proliferation Ki-67)
- POTEF (POTE ankyrin domain family member F)
- PMP22 (peripheral myelin protein 22)
- ZNF609 (zinc finger protein 609)
- ELF2 (E74 like ETS transcription factor 2)
- CENPE (centromere protein E)
- AGO3 (argonaute RISC catalytic component 3)
- CTNNA3 (catenin alpha 3)
- TRIP12 (thyroid hormone receptor interactor 12)
- ZNF638 (zinc finger protein 638)
- ARHGAP32 (Rho GTPase activating protein 32)
- GPATCH8 (G-patch domain containing 8)
- RAB10 (RAB10, member RAS oncogene family)
- HMGB1 (high mobility group box 1)
- ZNFX1 (zinc finger NFX1-type containing 1)
- HSPE1 (heat shock protein family E (Hsp10) member 1)
- ANKRD17 (ankyrin repeat domain 17)
- FRYL (FRY like transcription coactivator)
- ISG15 (ISG15 ubiquitin like modifier)
- ARHGEF12 (Rho guanine nucleotide exchange factor 12)
- PHF21A (PHD finger protein 21A)
- DGKH (diacylglycerol kinase eta)
- PNPT1 (polyribonucleotide nucleotidyltransferase 1)
- MAGI3 (membrane associated guanylate kinase, WW and PDZ domain containing 3)
- HMGB2 (high mobility group box 2)
- DNAJA1 (DnaJ heat shock protein family (Hsp40) member A1)
- HELZ (helicase with zinc finger)
- BRAF (B-Raf proto-oncogene, serine/threonine kinase)
- CDKAL1 (CDKAL1 threonylcarbamoyladenosine tRNA methylthiotransferase)
- RPL21 (ribosomal protein L21)
- ZFAND3 (zinc finger AN1-type containing 3)
- TNRC18 (trinucleotide repeat containing 18)
- PBX3 (PBX homeobox 3)
- PDE3B (phosphodiesterase 3B)
- EIF4G2 (eukaryotic translation initiation factor 4 gamma 2)
- MT2A (metallothionein 2A)
- WDR1 (WD repeat domain 1)
- MATR3 (matrin 3)
- HELLS (helicase, lymphoid specific)
